Set: Cisapride-250 mg/kg in Corn Oil-Rat-Heart-5d
Species: Rattus norvegicus
Database: Enrichr library DrugMatrix
Set type: genes differentially expressed in rat or human cells and tissues after a compound
Resource: https://ntp.niehs.nih.gov/drugmatrix/

Up-regulated or higher (269):
Kmt5a Ghdc Acta2 Sccpdh Tmem50b Man1c1 Mlip Iqsec2 Rps15 Klf9 Psmd3 Serf2 Clcn1 Bzw2 Dus1l Dlg1 Cisd1 Emc3 Timm23 Coa5 Hspb7 Nisch Itga7 Trim63 Flna
Fth1 Med1 Ubr4 Stmp1 Vps51 Kmt5c Hdac5 Actn2 Ndufaf8 Hmga2 Trim72 Clu Ddit4l Isg20l1 Nlgn2 Banf1 Cpt1b Clic4 Egr1 Hrc Map1a Acads Cavin2 Inhbe Agl
Jup Eif4a1 Pdk4 Spcs3 Pip5k1c Cryab Ets1 Pecr Dusp5 Popdc2 Acsl1 S100a1 Depp1 Lgals3bp LOC100125365 Furin Lrp1 Plxnb1 Fhl1 Nfe2l2 Hand1 Tob2 Ivns1abp Ankmy2 Rere
Schip1 Selenow Plekhf1 Ndufb11 Myadm Tmem256 Cspg4 Col4a1 Per1 Gja1 Pdk2 Lgals1 Fitm2 Tmem126a Fhl2 Smpd1 Ypel3 Prdx2 Ergic1 Dhrs1 Rab11fip5 Klf4 Arhgef7 Ndufs7 Tubb4b
Tacr1 Gdi2 Arhgap21 Rps10 Sert1 Perp Dst Cbx6 Nexn Btg2 Acaa2 Nap1l4 Jun Mylk3 Rpl6 Ltap1 Ep300 Arf4 Dsp Irf2bpl Pabir1 Myh9 Cops9 Rps17 Ppp1r9b
Cope Canx Cstb RGD1561181 Dusp7 Nptxr Slc6a8 Rgs2 Dlc1 Capn15 Thada Dapk1 Akr1b1 Zfp36 Dennd5a Csrp1 Ucp2 Marchf6 Gstp1 Glod5 Bri3 Plec Hcfc1r1 Cox14 Ppp2r1b
Fos Numa1 Sptbn1 Zfyve21 Cox5a Laptm4b Ccl5 Anp32a Cd36 Tjp1 Efnb3 Ppp1r18 Gsta2 Nr0b2 Lmod2 Slpi Itm2c Alpk3 Pfdn1 Mapk8ip1 Rab29 Snw1 Atp5mc3 Atp5mc2 Pdk1
Chrna1 Tmed10 Wbp2 Poglut3 Rab11b Prpsap2 Cox6a2 Egr2 Mrpl18 Rcan2 Brd2 Ier2 Adra1b Ppp1ca Cops4 Kdelr1 Tmem184b Fxr2 Ackr3 Cfl1 Ldha Rnf114 Casq2 Nfib Chst10
Eif4e2 Slc25a20 Txnip Bzw1 Tns1 Cd63 Acta1 Rtl8a Chd4 Slc2a4 Clp1 Vegfa Hhatl Rhoa Tmem14c Tln1 Trim28 Klc4 Dync1li2 Rad23b Larp4b Nedd4 Slc38a2 Junb Mat2b
Cox8b Xirp1 Nnt Baat Guk1 S100a16 Idh3g Git1 Mavs Mrps5 Maf1 Use1 Osbp Phospho1 Zfp36l1 S100a4 Ehd4 Sec31a Hspg2 Pi16 Tagln Atp5mc1 Id3 Kcnk3 Prph
Ltbp4 Arhgdib Hrg Atp6v1c1 Rrad Fech Hipk2 Btbd2 Pnrc1 Dram2 Pdrg1 Rack1 Higd2a C17h6orf62-ps1 Arf5 Hprt1 Atp5po Jade1 Atf3

Down-regulated or lower (331):
Eef1g, Mknk1, Cmc1, Etfb, Dync1i2, Ivd, Slc35f5, Coq10a, Ndufb7, Sypl1, Hikeshi, Nrbp2, Alas1, LOC690109, Rbbp7, Pgk1, Sdf4, Psma4, Acot13, Rpl21, Hspa5, Kdelr2, Gclm, Cd74, Dpagt1,
Sln, Hibadh, Lamtor2, Ece1, Mrps23, Mrps14, Timm10, Hadh, Micos10, Pdcd6, Sparc, Qki, Ugp2, Rbm18, Aifm1, Apln, Gbe1, Acyp1, Ran, Mgp, Ndufb8, Rpl35a, Lypla1, Rbis, Ccng1,
Chchd3, Mccc1, Txn1, Ppfibp1, Ube2j2, Acy1, Ak3, Tmcc2, Fbln5, Bckdhb, Snrpb, Mcee, Fam162a, Cep19, Mrfap1, Mrps30, Ckm, Coq7, Ndufv2, Ywhah, Ppif, Cops2, Rnase4, Rxrg, Ankrd13c,
Acss2, Psme2, Pde4dip, Rnpep, Gars1, Tnni3, Myl3, Ndufa5, Ube2b, Lamtor4, Sulf2, Cdv3l1, Ankrd10, Oxa1l, Hspa8, Rnf130, Tcea3, Fez2, Rpl23, Retreg1, Tceal8, Prdx1, Uqcrc2, Col6a1, Plpp3,
Cnn3, Dnpep, Bckdk, Ppp1r3c, Cr1l, Amfr, Hspa4, Adprhl1, Atp5f1a, Ndufs2, Nudt3, Pdia3, Tle5, Sdcbp, Rpl12, Lum, Cog3, Crat, Coq3, Tpd52l1, Mdh1, Fabp4, Il6st, Pdlim1, Mtus1,
Ehd1, Usf2, Pcsk6, U2surp-ps1, Rabl6, Mdh2, Tnfrsf12a, Pgam1, Calm3, Dlat, Fh, Zfp638, Dcxr, Park7, Rab11a, Rps8, Rpl10, Tmem150a, Tie1, Slc16a1, Pcca, Tagln2, Pacc1, Ndufs6, Habp4,
Csrp3, Decr1, Eef2, Slc25a3, Spop, Psmc1, Ybx1, Spink8, Mmp14, Galnt2, Rheb, Trex1, Ifit2, Ap2m1, Mrpl41, Hspb6, Dusp3, Cox7b, Dcn, Nsa2, Mrpl28, Hspb8, Atp5mf, Hnrnpf, Eef1b2,
Tbca, Lias, Bag1, Vdac2, Retsat, Capg, Gda, Enpep, Tpm1, Adam15, Lhfpl6, Ptpn11, Hadhb, Nrep, Mgat3, Fahd2a, Wbp1l, Capn7, Raly, Mrps35, Pkp2, Penk, Tm9sf2, Pklr, Egln1,
Sdhb, Stmn1, Igfbp5, Mrpl27, Sod2, Acat1, Rpsa, Eln, Pitpnb, Tspan3, Wdr13, Nudt4, Aldh6a1, Lamb1, Vdac3, Oxr1, Ndufb10, Lamp1, Acadl, Smap2, Plaat3, Ndufaf3, Ifngr1, Dmac2, Brd7,
Smad5, Pts, St3gal6, Rps6, Trim35, Oas1b, Gpc1, Zc3h15-ps3, Wls, Arl2bp, Bola1, Mpc1, Hdip1, Card19, Ibsp, Abra, Tppp3, Churc1, Chpt1, Cycs, Me3, Fam120a, Fam111a, Apoo, Wdr83os,
Lrpprc, Pcbp1, Alkbh3, Esam, Rps11, Slc25a4, Col4a5, Psmb3, Cox17, C1qbp, Eif5b-ps1, Nop53, Dynlt3, Mtx2, Rps3a, Chmp5, Cops6, Anapc11, Tfrc, Uqcrh, Gfm1, Mybpc3, Gadd45a, Apoe, Pole4,
Ldhb, Tpt1, Wsb2, Ldaf1, Timp2, Atp5f1c, Rpl39, Samm50, Bmpr2, Prelid1, Inpp5a, Mrps25, Nme2, Macrod1, Btbd1, Ndufa10l1, Adipor2, Acadm, Phb2, Cavin3, Atp5pb, Pitrm1, Ldhal1, Tnfsf12, G0s2,
Afg3l2, Ddx1, Klhl41, Klc1, Lmcd1, Vim, Arl8b, Akr1a1, C13h1orf115, Ptcd3, Idh3a, Cs, Emc2, Fbxw5, Mrps12, Mxd4, Chordc1, Akt1, Acadvl, Txlnb, Ndufb5, Ndfip1, Cav1, Tgm2, Hnrnpk,
Auh, Pnpla2, Clpx, Inha, Tomm20, Pccb
